Organism: Mus musculus
Source: Enrichr library Microbe Perturbations from GEO
Set type: genes differentially expressed after infection
Resource: http://www.ncbi.nlm.nih.gov/geo/

Up-regulated or higher (331):
1200015M12Rik, Cabcoco1, P3r3urf, 2210008F06Rik, 2900012M01Rik, 2900064K03Rik, 2900097C17RIK, Armh4, 4432414F05Rik, 4831440E17Rik, Tmem269, Bnip5, 4930570G19Rik, 5330428N10Rik, 5430402E10Rik, Cpeb1os1, 5830411K21RIK, 5930403N24Rik, 6430500C12Rik, 6430598H11Rik, 8430437O03Rik, 9130413E14Rik, 9330184L24Rik, 9430040K09Rik, 9430098F02Rik,
9530020O07Rik, A330106F07Rik, A430088P11Rik, A730073F16RIK, A830091E24, Kcnk9, Aard, Adap2, AI256396, AI428301, AI607873, AI854517, Aif1, AK129341, Aldh1a2, Ano3, Atosa, AW112010, AY512938, B130020M22RIK, B130065D12Rik, B230303A05Rik, B2m, Bex6, Bpifa1,
Bst2, Btbd17, C80256, C81608, Cabp1, Camkk1, Casp12, Ccdc87, Cckbr, Ccl12, Ccl21a, Ccl5, Ccl8, Cd163, Cd274, Cd36, Cd52, Cd74, Cfhr1, Ch25h, Chd5, Ciart, Cirbp, Clec2d, Clec7a,
Cox7b2, Cplx3, Cpne6, Creg2, Csprs, Ctxn1, Cutc, Cxcl10, Cxcl9, Cxcr6, Cybb, Cyp4f13, D10Ertd761e, D15Ertd180e, D230021J17Rik, D3Ertd740e, Dbp, Dhcr7, Dmrtc1a, Dnajb7, Doc2a, Dsc1, Dtx3l, Epop, E330037M01Rik,
E430024C06RIK, Extl1, F9, Fam174b, Fap, Fas, Fcer1g, Fcnb, Fgfbp1, Fibcd1, Foxc1, Foxred2, Fut9, Fxyd6, Galntl6, Gbp10, Gbp2, Gbp3, Gbp6, Gbp7, Gbp8, Gdpd5, Gh, Gimap4, Gimap8,
Gja4, GM10047, Speer4a2, Gm11346, Gm13629, GM17776, GM19888, Gm19929, Gm20052, GM20245, Gm2101, Gm2769, Gm5113, Gm5148, Tasl2, GM7111, Hapstr2, Gm7582, Gm8221, Gm9776, Gmpr, Gpr171, Gpr22, Gpr25, Grhl1,
Gstt2, Gvin1, Gzma, H2-Aa, H2-Ab1, H2-D1, H2-Eb1, H2-K1, H2-M3, H2-Q6, H2-Q7, H2-T23, Hapln4, Haspin, Hbb-b1, Hcn1, Hk2, Hrnr, Hspb3, Icam1, Ifi205, Ifi27l2a, Ifi35, Ifi44, Ifi47,
Ifih1, Ifit1, Ifit3, Ifitm3, Igtp, Iigp1, Il22ra2, Il2rg, Ino80c, Irf1, Irf8, Irf9, Irgm1, Irgm2, Isg15, Itgb2, Kcnj14, Kcnq3, Klra3, Kmo, Lat, Lmln, LOC102635639, LOC548102, Lrfn2,
Lrrc3b, Lrrc4, Ly6a, Lypd1, Lyz1, Lyz2, Mgp, Mmp16, Ifi211, Mndal, Mpst, Mrc1, Ms4a4b, Ms4a4d, Ms4a6b, Mthfd1l, Myl6b, Myom3, Nadsyn1, Naip5, Ncf4, Nckap5, Necab3, Neurl2, Nfatc3,
Ngp, Nit2, Nlrc5, Ntmt2, Oasl2, Obp1a, Olfm4, P3h3, Pacrg, Parp14, Parp9, Pcsk9, Phf11d, Pkd1, Pla2g4a, Plac8, Plp2, Pnma1, Pon3, Ppnr, Prkag2os1, Prkcg, Prom1, Psmb8, Psmb9,
Pth1r, Ptprr, Qrfpr, Rhbdl1, Rhov, Rnf121, Rnu7, Robo4, Rorb, Rph3a, Rtn4rl2, Rtp4, S100a11, S100a4, S100a8, S100a9, Samd12, Scn1a, Sdad1, Serpina3g, Sft2d3, Sh3rf2, SIGLEC5, Slc16a12, Slc22a8,
Slc26a7, Slc35f3, Slc47a1, Slc4a2, Slc66a3, Slc7a14, Slco1c1, Slfn10, Slfn2, Slx9, Speer4a1, Spink10, Srgn, Srrm4os, Stab1, Stat1, Sult6b1, Tamm41, Tap2, Tbl1x, Tenm1, Tgtp1, Tmem101, Tmem121, Tmem140,
Tmem231, Tmem238, Tnfsf10, Top3a, Traf3ip2, Trhr, Trim12c, Trim30a, Trim34a, Trim56, Triqk, Tspan4, Ugt2b1, Usp13, Usp18, Usp27x, Usp38, Vasp, Wdr5b, Xdh, Xlr3b, Xxylt1, Zfp169, Zfp353-ps, Zfp36,
Zfp365, Zfp583, Zfp775, Zfp105, Zfp513, Zwilch

Down-regulated or lower (269):
Hectd2os, 1600029I14Rik, Spaca9, Zfp974, 1700063K16Rik, 1700091H14Rik, 2310043M15Rik, 2310066F23Rik, 2610019N06Rik, Zfp979, 2700029L08Rik, 2810049E08Rik, 2900001G08Rik, 2900079G21Rik, 3110039C02Rik, 4731417B20Rik, 4833422C13Rik, 4930442E04Rik, 4930473A02Rik, 4930519F16Rik, 4933407G14Rik, 5033430I15Rik, 5330431K02Rik, Trmo, 5930409G06Rik,
Gabrg3, Smim10l2a, 9030425P06Rik, 9130022E09, 9230104K21Rik, 9230116N13Rik, 9330102E08Rik, 9330109K16Rik, 9330169B04Rik, 9430087N24Rik, A130012E19Rik, A330023F24Rik, A430108G06Rik, A530079E22Rik, A530088E08Rik, A930017M01Rik, AA415038, Aanat, Abcc6, Abi3bp, Acad11, Acads, Actg2, Adcy8, Aldh1l2,
Alkbh2, Ankrd13b, Anxa13, Apold1, Aqp8, Arap1, Arc, Ascl3, Atp2b3, AU023762, B130040O20Rik, B230110C06Rik, B230209E15Rik, B930025B16Rik, Barx1, BB116930, BB557941, BC048679, Bmp2, Btg2, C030005K15Rik, C030011L09Rik, C030023E24Rik, C030044O21Rik, C230014O12Rik,
Zfp972, C77438, C78228, C78891, C79818, C80068, C80258, Cacng4, Cacng5, Cartpt, Caskin1, Ccn1, Cdhr1, Celf6, Cep152, Chek2, Cldn22, Cntnap4, Crh, Ctxn3, Cxcl5, Cxcr3, D030002E05Rik, D13Ertd205e, D14Ertd725e,
D230038C21, D2Ertd337e, D330013E07Rik, D4Ertd669e, D530037H12Rik, D830026I12Rik, Ddit4, Dgkk, Dll1, Dlx1, Dmkn, Drc12, Drd2, Dusp1, Dync2li1, Ece2, Egr2, Elovl3, Fbh1, Fer1l4, Fhad1, Fos, Fosl2, Gadd45a, Gas2,
Gem, Gli1, Glra2, Glra3, Gm11266, Tmem35b, Gm19935, Gm20274, Gm5142, Slc10a4-ps, Frmpd2, GM6453, Gnat2, Gpihbp1, Gpr15, Grm4, Gsg1l, H2ac23, H3c15, Homer1, Homer3, Homez, Hspa1b, Igkv8-30, Insyn2b,
Irak2, Irx3, Isl1, Junb, Jup, Kdm1b, Lats2, Lca5, Lce1a2, Lct, Lhfpl5, Llgl2, Lnx2, LOC100504707, LOC100505278, Lrrc75b, Lyzl4, Mbd6, Mbtps2, Mkrn2os, Mogat1, Mrpl14, Mup10, Mup7, Nedd1,
Nek3, Nfil3, Ninl, Nipal2, Nnmt, Nr4a1, Nts, Nudt10, Nuf2, Nxph3, Otud1, Parp10, Pcdhb10, Pdyn, Pdzrn4, Pecam1, Pfn4, Pigg, Plin2, Pls1, Plxnb3, Ppp1r3f, Ppp2r2c, Prkcd, Psapl1,
Pwwp3b, Ramp3, Rasd1, Rasgef1c, Rassf6, Rdh1, Ret, Rflna, Rgs8, Rnaset2a, Rnh1, Rprml, Rtl5, S100a5, Scd1, Scd3, Serpinb1b, Serpind1, Shank2, Shox2, Sik1, Slc22a29, Slc35d3, Slc6a7, Slc7a9,
Slitrk6, Snord123, Snx33, Sox2ot, Sp8, Spata7, Ssc4d, St8sia5, Stra6l, Syt12, Tcf7l2, Tcirg1, Tead3, Tekt1, Tesk2, Tfcp2, Timd4, Tiparp, Tk1, Tmeff1, Tmem169, Tnfrsf25, Tph2, Trav17, Trim36,
Tro, Tspan15, Ttbk1, Tuba1c, Tubb3, Unc13a, Vgf, Vwa1, Wnt9a, Zfp133-ps, Zfp189, Zfp229, Zfp449, Zfp454, Zfp868, Zfy2, Zic1, Zfp692, Zswim3

Gene set: gammaherpesvirus 68 (MHV-68)_mouse_brain_GDS4775_microbe:110
Study: GDS4775
